CPC012 HCC515 6H-geldanamycin-10.0
Homo sapiens, Enrichr library LINCS L1000 Chem Pert

Set type: genes differentially expressed after treatment with a drug or compound
Resource: https://clue.io/

Up-regulated or higher (114):
BATF, PLXNB1, PKLR, POP5, PLSCR4, RIMS2, APEH, JUN, SPPL2B, HAB1, CZIB, ATP6V0E1, BSPRY, NREP, RREB1, ATP11B, UTP25, SRPK3, EPAS1, SOX11, MVB12B, DICER1, SSTR3, ST6GAL1, CENPC,
HNRNPH2, HDC, HSD17B11, XPNPEP2, EML3, CCL25, CORO1A, CRTAP, EPN2, DVL1, CHST5, CFAP410, PLXDC1, REEP4, SLC22A1, EZH1, SIKE1, LHX1, BBLN, RAB11FIP2, BFSP2, MELK, FNBP1, RPL18, ARID4B,
MOG, PAIP1, EDA2R, GID8, PLSCR2, SPINK2, PHGDH, C5, PPIL2, PRX, HBEGF, SRGN, NPEPL1, CRB1, YJU2, DEPDC1, ITCH, SQLE, ARPC2, GADD45A, IGHM, EHD2, RPA1, SLC30A10, IFNA2,
RFPL2, AKAP8L, HSPH1, CNTN1, OSER1, ZNF586, RNASEH2A, ASIC2, POU5F1P4, SLC38A6, HSP90B1, PLXNA1, PKP3, CYP3A43, PODNL1, RFX1, SLC3A2, SOD2, ENSA, KLHL21, RGS5, ITGA8, ATP2C1, PPP1R14B, GDI2,
SLC29A1, FRS3, GOLGB1, RITA1, ASPN, RPA2, ARHGEF6, MCOLN1, EDA, ACTN2, SLC38A7, DBNDD1, NQO2, MAPKAPK5-AS1

Down-regulated or lower (33):
- FTSJ1 (FtsJ RNA 2'-O-methyltransferase 1)
- NOX1 (NADPH oxidase 1)
- EIF5B (eukaryotic translation initiation factor 5B)
- ANK2 (ankyrin 2)
- ADCK2 (aarF domain containing kinase 2)
- CD3E (CD3 epsilon subunit of T-cell receptor complex)
- XBP1 (X-box binding protein 1)
- NR4A3 (nuclear receptor subfamily 4 group A member 3)
- ACOX1 (acyl-CoA oxidase 1)
- CCL5 (C-C motif chemokine ligand 5)
- DKK3 (dickkopf Wnt signaling pathway inhibitor 3)
- NRF1 (nuclear respiratory factor 1)
- ITIH4 (inter-alpha-trypsin inhibitor heavy chain 4)
- BLCAP (BLCAP apoptosis inducing factor)
- UBE3C (ubiquitin protein ligase E3C)
- CCDC81 (coiled-coil domain containing 81)
- RAB3GAP2 (RAB3 GTPase activating non-catalytic protein subunit 2)
- KIF5C (kinesin family member 5C)
- PIK3CA (phosphatidylinositol-4,5-bisphosphate 3-kinase catalytic subunit alpha)
- APC2 (APC regulator of Wnt signaling pathway 2)
- ADAR (adenosine deaminase RNA specific)
- ATRX (ATRX chromatin remodeler)
- PRPF18 (pre-mRNA processing factor 18)
- AAGAB (alpha and gamma adaptin binding protein)
- MTCL1 (microtubule crosslinking factor 1)
- SPAG7 (sperm associated antigen 7)
- ITCH (itchy E3 ubiquitin protein ligase)
- APOOL (apolipoprotein O like)
- EPS8L2 (EPS8 signaling adaptor L2)
- CACFD1 (calcium channel flower domain containing 1)
- EFHD1 (EF-hand domain family member D1)
- AMDHD2 (amidohydrolase domain containing 2)
- BMP3 (bone morphogenetic protein 3)
